Gene set: CPC004 VCAP 24H-amg 9810-10.0
Species: Homo sapiens
Database: Enrichr library LINCS L1000 Chem Pert
Set type: genes differentially expressed after treatment with a drug or compound
Resource: https://clue.io/

Up-regulated or higher (17):
- NRP1 (neuropilin 1)
- MBNL1 (muscleblind like splicing regulator 1)
- COPZ1 (coat protein complex I subunit zeta 1)
- RPA3 (replication protein A3)
- TBX10 (T-box transcription factor 10)
- KCNJ12 (potassium inwardly rectifying channel subfamily J member 12)
- IPO9 (importin 9)
- MBTPS1 (membrane bound transcription factor peptidase, site 1)
- GSAP (gamma-secretase activating protein)
- ADAT1 (adenosine deaminase tRNA specific 1)
- MTCL1 (microtubule crosslinking factor 1)
- WWC2 (WW and C2 domain containing 2)
- ABHD6 (abhydrolase domain containing 6, acylglycerol lipase)
- TANC2 (tetratricopeptide repeat, ankyrin repeat and coiled-coil containing 2)
- TALDO1 (transaldolase 1)
- MLNR (motilin receptor)
- PIP4K2A (phosphatidylinositol-5-phosphate 4-kinase type 2 alpha)

Down-regulated or lower (13):
- B3GAT3 (beta-1,3-glucuronyltransferase 3)
- BATF (basic leucine zipper ATF-like transcription factor)
- C6orf62 (chromosome 6 open reading frame 62)
- CBFA2T2 (CBFA2/RUNX1 partner transcriptional co-repressor 2)
- CDKN2D (cyclin dependent kinase inhibitor 2D)
- CDSN (corneodesmosin)
- CLCN7 (Cl-/H+ antiporter 7)
- CLTA (clathrin light chain A)
- DSG2 (desmoglein 2)
- GNB5 (G protein subunit beta 5)
- NAXD (NAD(P)HX dehydratase)
- RETREG2 (reticulophagy regulator family member 2)
- ZNF91 (zinc finger protein 91)
